Set: CRCGN015_MCF10A_48H:G24
Species: Homo sapiens
Database: Harmonizome dataset Carcinogenome Chemical Perturbation Carcinogenicity Signatures
Description: 4,8-dihydroxy-2-quinolinecarboxylic acid 11.1 um perturbation at 48 h in MCF10A (Carcinogenome)
Set type: small molecule perturbation
Association: gene-small molecule perturbation associations by differential expression of gene following small molecule perturbation
Measurement: gene expression by L1000 assay

Increased expression (12):
- MYLK (myosin light chain kinase)
- CXCL2 (C-X-C motif chemokine ligand 2)
- SLC37A4 (solute carrier family 37 member 4)
- NUDT9 (nudix hydrolase 9)
- HBA1 (hemoglobin subunit alpha 1)
- HSD17B11 (hydroxysteroid 17-beta dehydrogenase 11)
- GRB10 (growth factor receptor bound protein 10)
- TRIB3 (tribbles pseudokinase 3)
- RFX5 (regulatory factor X5)
- CEBPD (CCAAT enhancer binding protein delta)
- TMEM80 (transmembrane protein 80)
- JAG2 (jagged canonical Notch ligand 2)

Decreased expression (14):
- XPNPEP1 (X-prolyl aminopeptidase 1)
- KRT14 (keratin 14)
- MSMO1 (methylsterol monooxygenase 1)
- HACD3 (3-hydroxyacyl-CoA dehydratase 3)
- G3BP1 (G3BP stress granule assembly factor 1)
- PLK2 (polo like kinase 2)
- MDM2 (MDM2 proto-oncogene)
- SYTL3 (synaptotagmin like 3)
- ANXA3 (annexin A3)
- HERPUD1 (homocysteine inducible ER protein with ubiquitin like domain 1)
- DDA1 (DET1 and DDB1 associated 1)
- FAM20B (FAM20B glycosaminoglycan xylosylkinase)
- ADO (2-aminoethanethiol dioxygenase)
- CCDC88C (coiled-coil and HOOK domain protein 88C)
